Gene set: CPC008 PC3 6H-BRD-K53780220-10.0
Species: Homo sapiens
Database: Enrichr library LINCS L1000 Chem Pert
Set type: genes differentially expressed after treatment with a drug or compound
Resource: https://clue.io/

Up-regulated or higher (29):
- ABCC8 (ATP binding cassette subfamily C member 8)
- ABR (ABR activator of RhoGEF and GTPase)
- ACAD8 (acyl-CoA dehydrogenase family member 8)
- AGER (advanced glycosylation end-product specific receptor)
- AKAP13 (A-kinase anchoring protein 13)
- ARHGAP33 (Rho GTPase activating protein 33)
- ATOSB (atos homolog B)
- CBLL1 (Cbl proto-oncogene like 1)
- CNOT8 (CCR4-NOT transcription complex subunit 8)
- CST6 (cystatin E/M)
- DNAJB2 (DnaJ heat shock protein family (Hsp40) member B2)
- GOLT1B (golgi transport 1B)
- HIC2 (HIC ZBTB transcriptional repressor 2)
- IER3IP1 (immediate early response 3 interacting protein 1)
- IL16 (interleukin 16)
- INTS9 (integrator complex subunit 9)
- ITIH4 (inter-alpha-trypsin inhibitor heavy chain 4)
- JUN (Jun proto-oncogene, AP-1 transcription factor subunit)
- KRT31 (keratin 31)
- L1CAM (L1 cell adhesion molecule)
- MAPKBP1 (mitogen-activated protein kinase binding protein 1)
- NR4A3 (nuclear receptor subfamily 4 group A member 3)
- PAH (phenylalanine hydroxylase)
- PNP (purine nucleoside phosphorylase)
- PSORS1C2 (psoriasis susceptibility 1 candidate 2)
- SHTN1 (shootin 1)
- TAF1A (TATA-box binding protein associated factor, RNA polymerase I subunit A)
- TGM2 (transglutaminase 2)
- TM4SF1 (transmembrane 4 L six family member 1)

Down-regulated or lower (20):
- AMACR (alpha-methylacyl-CoA racemase)
- AQP1 (aquaporin 1 (Colton blood group))
- BABAM2 (BRISC and BRCA1 A complex member 2)
- BFAR (bifunctional apoptosis regulator)
- BHLHE40 (basic helix-loop-helix family member e40)
- CALM1 (calmodulin 1)
- CASP3 (caspase 3)
- CTSD (cathepsin D)
- CYLD (CYLD lysine 63 deubiquitinase)
- DHRS2 (dehydrogenase/reductase 2)
- DYRK1B (dual specificity tyrosine phosphorylation regulated kinase 1B)
- EED (embryonic ectoderm development)
- EEF1D (eukaryotic translation elongation factor 1 delta)
- FDFT1 (farnesyl-diphosphate farnesyltransferase 1)
- JADE2 (jade family PHD finger 2)
- JMJD6 (jumonji domain containing 6, arginine demethylase and lysine hydroxylase)
- KLHL21 (kelch like family member 21)
- RAC2 (Rac family small GTPase 2)
- SH3BP5 (SH3 domain binding protein 5)
- STAT5B (signal transducer and activator of transcription 5B)
